AD-55-EA62_0.1uM
Homo sapiens, Harmonizome dataset NIBR DRUG-seq U2OS MoA Box Gene Expression Profiles

Dose=0.1uM, D-AP4 (Novartis, 1550579)

Link: https://pubchem.ncbi.nlm.nih.gov/compound/1550579
Set type: drug perturbation
Association: gene-drug perturbation associations by differential expression of gene following drug perturbation
Measurement: gene expression by RNA-seq

Increased expression (44):
- CST3 (cystatin C)
- RPS14 (ribosomal protein S14)
- COX8A (cytochrome c oxidase subunit 8A)
- POLR2E (RNA polymerase II, I and III subunit E)
- SERPINB5 (serpin family B member 5)
- UQCR11 (ubiquinol-cytochrome c reductase, complex III subunit XI)
- MLF2 (myeloid leukemia factor 2)
- SNRNP200 (small nuclear ribonucleoprotein U5 subunit 200)
- C19orf33 (chromosome 19 open reading frame 33)
- TNNI3 (troponin I3, cardiac type)
- RPLP1 (ribosomal protein lateral stalk subunit P1)
- RPS15 (ribosomal protein S15)
- NDUFA9 (NADH:ubiquinone oxidoreductase subunit A9)
- RPL18 (ribosomal protein L18)
- COX6B1 (cytochrome c oxidase subunit 6B1)
- RPS5 (ribosomal protein S5)
- HSD17B10 (hydroxysteroid 17-beta dehydrogenase 10)
- RPLP2 (ribosomal protein lateral stalk subunit P2)
- PHPT1 (phosphohistidine phosphatase 1)
- BUD31 (BUD31 spliceosome associated protein)
- TIMM17B (translocase of inner mitochondrial membrane 17B)
- MYDGF (myeloid derived growth factor)
- RAD9A (RAD9 checkpoint clamp component A)
- PPP1CA (protein phosphatase 1 catalytic subunit alpha)
- TMBIM6 (transmembrane BAX inhibitor motif containing 6)
- RPL18A (ribosomal protein L18a)
- NAA38 (N-alpha-acetyltransferase 38, NatC auxiliary subunit)
- CALR (calreticulin)
- ATOX1 (antioxidant 1 copper chaperone)
- HSPB1 (heat shock protein family B (small) member 1)
- RPS27 (ribosomal protein S27)
- MZT2B (mitotic spindle organizing protein 2B)
- S100A2 (S100 calcium binding protein A2)
- METRN (meteorin, glial cell differentiation regulator)
- DNLZ (DNL-type zinc finger)
- UBB (ubiquitin B)
- RPS3 (ribosomal protein S3)
- ROMO1 (reactive oxygen species modulator 1)
- MAP7D1 (MAP7 domain containing 1)
- DNPH1 (2'-deoxynucleoside 5'-phosphate N-hydrolase 1)
- CTSA (cathepsin A)
- AP2S1 (adaptor related protein complex 2 subunit sigma 1)
- SSNA1 (SS nuclear autoantigen 1)
- LAMTOR4 (late endosomal/lysosomal adaptor, MAPK and MTOR activator 4)

Decreased expression (14):
RPL11, LAMTOR5, RXYLT1, CIAO2A, INHBA, PRPF19, PAFAH1B2, RNF7, BICD2, CDKN3, CPA4, EEF1A1, NFKBIA, MCM3
